Gene list: Hand2 Selectively Reorganizes Pacemaker-Like GSE124337 1
Species: Mus musculus
Database: Enrichr library RNAseq Automatic GEO Signatures Mouse
Study: GSE124337
Set type: genes differentially expressed between conditions of a GEO RNA-seq study

Up-regulated or higher (250):
Abca7 Abcb11 Ablim1 AC164883.2 Actc1 Adcy1 Adcy2 Adora1 Adprhl1 Aif1l Akap5 Alpk3 Ankrd1 Ankrd10 Ano4 Anxa8 Apob Apol9b Aqp1 Aqp8 Arhgef28 Art3 Asic4 Baalc Bex1
Bex4 Bmx C1ql3 Cc2d2b Ccdc194 Ccdc33 Ccdc88c Ccl7 Cd24a Cdh13 Cdh2 Cers6 Ces2c Cfi Cgnl1 Chmp4c Clic5 Clu Cma1 Cma2 Col4a3 Colq Corin Cpne4 Csrp3
Cutal Cystm1 Dapk2 Dcpp1 Ddc Des Dsc2 Dsg2 Dsp Dydc1 Elfn1 Elovl7 Enc1 Eno3 Entrep1 Epb41 Ephx4 Extl1 F11r Fgf12 Fgfr4 Fhod3 Foxa2 Foxa3 Fras1
Frmpd2 Fxyd6 Fzd6 G530012D18Rik Gata4 Gcnt3 Gja5 Gldc Gm10241 Gm12245 Gm12918 Gm13080 Gm15280 GM17711 Gm37348 Gm42674 Gm4294 Gm44429 Gm8113 Gm8181 Gpr39 Gpr83 Gprc5a Gpx3 Grhl3
Grin2c Gsta1 Gsta2 H2-Q10 Hipk2 Hook1 Hs3st1 Hs3st4 Hsd3b6 Htr4 Igsf23 Il23r Il27ra Inka2 Islr2 Izumo1r Jam2 Kcnh2 Kif26a Kit Klhl31 Krt18 Lamc2 Ldb3 Lhx3
Lipg Llgl2 Lmod2 Lnx1 Lrrc2 Lrtm2 Mcpt2 Mcpt4 Mef2c Mfsd2a Mfsd2b Msi2 Msln Mstn mt-Co3 Mybpc3 Mybph Myh14 Myl4 Myl7 Myom2 Myrf Ncald Nid2 Nppa
Nt5e Ntn4 Nudt11 Nup210 Nxf7 Ocln Oprl1 Pak6 Pdk4 Peg10 Pgc Phlda2 Pik3r6 Pkp2 Pla2g5 Plch1 Plek2 Plekha7 Pnmt Pnoc Popdc3 Ppp1r14c Ppp2r2c Prkag2 Prl2c3
Procr Prss32 Psrc1 Ptgis Ptk2b Ptprq Rab11fip1 Rbm20 Rhcg Rhox12 Rhpn2 Rims2 Cck Rnf224 Rpl15-ps3 Rtn1 Ryr2 Scn10a Scn5a Sebox Sec14l5 Serpina3a Serpina3e-ps Serpina3f Serpina3h
Serpina3i Serpina3m Serpina3n Serpina9 Serpinb9b Sfrp5 Sh2d5 Sh3bgr Shb Slc13a4 Slc34a3 Slc44a2 Slc66a2 Slc9a2 Slco2a1 Sln Smarcd3 Smpx Smtnl2 Sorbs2 Sort1 Speg Spint2 Sptb Stard10
Stk26 Svop Syn2 Syne2 Synpo2l Syt12 Tacstd2 Tbx2 Tbx20 Tbx3 Tbx5 Thsd7a Tiparp Tmem132b Tnnc1 Tnni1 Tnnt2 Trim54 Trpc5os Tspan8 Ttll7 Tubb3 Tuft1 Vtn Wnt7a

Down-regulated or lower (249):
AB124611, Abcc3, Adam8, Adap1, Adap2, Adcy7, Adgre1, Adig, Adipoq, Aif1, Alox5ap, Aoc3, Apobec1, Apoc2, Arg1, Arhgap25, Arhgap30, Arhgap4, Arhgap45, Arhgap9, Arl11, Arrb2, Aspn, Atp8b1, Bcl2a1b,
Bin2, Btk, C1qa, C1qb, C1qc, C3ar1, C5ar1, Camk4, Card9, Casp1, Ccl12, Ccl3, Ccr1, Ccr5, Cd180, Cd248, Cd300c2, Cd300lb, Cd300ld, Cd300ld3, Cd300lf, Cd37, Cd48, Cd52, Cd68,
Cd72, Cdh8, Cfp, Chodl, Chrdl1, Cidec, Clec10a, Clec4a1, Clec4a2, Clec4a3, Clec4d, Clec5a, Cnr2, Col11a1, Col14a1, Col8a1, Col8a2, Coro1a, Csf1r, Csf2rb, Csf3r, Ctla2b, Ctss, Cx3cr1, Cybb,
Cysltr1, Cyth4, Dennd1c, Dock10, Dock2, Dock8, Dok2, Dok3, Eln, Epha3, F13a1, Fam167b, Fbln5, Fcer1g, Fcgr1, Fcgr3, Fcgr4, Fcna, Fcrl2, Fermt3, Fes, Ffar2, Fgd2, Fmnl1, Fpr1,
Fpr2, Frmd3, Fxyd1, Fyb1, Galnt17, Gap43, Gatm, Gm10693, Gm11427, GM14548, Gm15931, GM20425, Gm29094, Gpc6, Gpr65, Grap, Gvin4, Hcar2, Hcls1, Hk3, Hpgds, Igf1, Igsf6, Ikzf1, Il10ra,
Il21r, Inpp5d, Irag2, Irf8, Irs1, Itgam, Itgb2, Kcnj10, Kctd12, Laptm5, Lcp2, Lilra6, Lilrb4a, Lilrb4b, Lpar5, Lpxn, Lrrc25, Ltc4s, Ly86, Lyl1, Lyve1, Lyz2, Marco, Mfap4, Milr1,
Mmp17, Mpc1-ps, Mpeg1, Mrc1, Ms4a14, Ms4a4a, Ms4a6b, Ms4a6c, Ms4a6d, Msr1, Mup5, Myo1f, Myo1g, Myo7a, Naip2, Naip6, Ncf1, Ncf2, Nckap1l, Nfam1, Nhs, Nlrc4, Nlrp1a, Nlrp1b, Nlrp3,
Nrk, Nrp2, Nrros, Or5v1b, P2rx7, P2ry12, P2ry13, Pcdh7, Pdgfrl, Pf4, Pid1, Pik3cd, Pik3cg, Pilrb2, Pira1, Pira13, Pira2, Pira2-ps1, Plac9, Plcb2, Pld4, Plek, Plppr4, Plxdc2, Postn,
Psd4, Ptpn6, Ptpn7, Ptprc, Ptpro, Rac2, Rgs14, Rgs18, Rgs7bp, Samsn1, Sash3, Cd36, Selplg, Siglec1, Sirpa, Sirpb1c, Slc11a1, Slc15a3, Slc1a6, Slc37a2, Slc4a10, Lat2, Slco2b1, Smoc1, Spata31f1c,
Spi1, Sprr3, Stab1, Tasl2, Thbs4, Themis2, Thrsp, Tifab, Tlr13, Tlr8, Tm6sf1, Tmem273, Tnf, Tnfaip8l2, Tnfrsf1b, Tnfsf14, Lcp1, Trf, Tyrobp, Vav1, Vsig4, Vsir, Was, Wdfy4
